Organism: Homo sapiens
Source: Harmonizome dataset LINCS L1000 CMAP Signatures of Differentially Expressed Genes for Small Molecules
Set type: small molecule perturbation
Association: gene-small molecule associations by differential expression of gene following small molecule perturbation
Measurement: gene expression by L1000 assay

Increased expression (97):
VTCN1, GDF15, MAN1A1, MYO6, HBP1, GAS7, CCL20, CYP1B1, SLC4A4, VPS13C, ATF3, SPIB, BCL3, AKR1C3, LGALS4, HERPUD1, SFN, SCG5, SLC25A14, MMP7, BIK, IFI30, SERPINA1, EMP1, SELENOW,
HMOX1, NBPF10, VAMP1, EFNA1, NFKBIA, MT1M, RAP1GAP, LGALS3, KLHDC2, VEGFA, CDKN1A, KLF2, KLF9, IER3, DSP, KRAS, IFITM1, RELB, N4BP2L1, ABCC3, MT1G, GRN, DDIT3, CCNG2, ERBB2,
1060P11.3, MT1F, ITPR3, YPEL5, SULT1A2, KLHL24, CD69, MT1H, CYBA, CD44, DNAJB2, TGFBI, CTSK, PSD3, COMP, YBX3, RAB40B, TSPO, PLA2G15, H1-0, VCAM1, RUBCNL, GSDMB, ANKRD36B, CXCL2,
PGGHG, MT1HL1, AKR1B10, SERPINF1, ATF4, ATP2B1, NUPR1, KRT19, ABHD3, MT1E, TSC22D3, PHKG2, AKR1C2, RSRP1, TXNL4B, IDS, CDK6, ISG20, SEL1L3, CXCL8, AKR1C1, NOTCH2NLA

Decreased expression (71):
PDZK1, KRT13, GBP1, CDC25A, CCND1, KLK11, EPB41L3, HSPA1A, KRT4, SPRR1A, NOLC1, TGM2, WNT5A, GULP1, MYH10, GASK1B, CD24, MAGEA3, ME1, SMCO4, KCTD12, ACSL1, MFAP4, CHGB, NTS,
SPRR3, SLPI, RHOBTB3, COL15A1, COL4A6, GPX3, CCDC86, ATP6V1D, PECAM1, STIP1, RGS5, RRS1, IGF1, KIF20A, RIOX1, TCN1, AKAP12, FSTL1, PDE8B, HYOU1, CDC42EP3, PCOLCE2, CCN1, PHACTR2, WFDC1,
KLK10, CCND2, SKP2, UPK1B, ARHGDIB, WT1, NDN, SEC23B, TFAP2A, SERPINB3, PODXL, ADRB2, HSPB8, ZNF185, RHCG, RBPMS, CD36, HNRNPAB, LDHB, LUM, SPRR2B

Gene set: BRD-A75409952_wortmannin_HCC15_6.0_h_10.0_um
